Organism: Homo sapiens
Source: Harmonizome dataset LINCS L1000 CMAP Chemical Perturbation Consensus Signatures
Set type: small molecule perturbation
Association: gene-small molecule associations by differential expression of gene following small molecule perturbation
Measurement: gene expression by L1000 assay

Increased expression (233):
SUPT7L DDX5 KCTD3 SLC16A2 DDX17 VEGFA PRKAR1A LINC00667 CAMSAP2 WWP1 POLR3E GTF2H2B NBEA TSN CHRM3 ADAM22 UBE3A ASB8 MINK1 ALG13 ZNF268 BCOR ALDH5A1 CAPRIN2 HNRNPA2B1
PBLD CSAD ZC3H11A RPL6 SEMG1 RAB5B THAP10 PIKFYVE THUMPD1 STARD5 GABRG2 AIRIM CPEB3 LINC01278 CCDC91 UBQLN2 ADAM23 ASB1 HECW1 FAM234B GAS2 RO60 ZNF23 PIGV ZNF180
KARS1 RFNG PANK3 RBM41 BUB3 MAT2A URB1 PPM1E S100PBP NUP153 PNISR RPL37 JARID2 ZBTB24 STX6 SSX2IP ZSCAN9 NCBP3 ZNF235 TMEM268 DGCR8 SPOP ARNT2 TAS2R8 ZNF112
CYP39A1 FKBP9 ZNF280D NONO MYRIP EIF4G2 ITSN2 NHLRC2 NOVA1 EFS KRABD4 SH3BGRL AP5M1 MCCC2 MIA3 ECM1 WDFY3 ACADSB SDAD1 GPRASP3 TRIM45 RGS4 TPP1 SCN9A RECK
SYNGR1 KLHL20 TRIB2 TUG1 NEK1 DENR TGOLN2 SSPN KAT2B COL5A3 CYP2C19 HNRNPH3 APOLD1 RIC3 SPRY4 MAK16 MED14 MINPP1 RABEP2 PLXNA1 NPC1L1 ESRRG UBE3B DCAF8 INHBE
FOXM1 GOLGA1 ZFP69B MAN1C1 MAP3K9 BICD1 EPB41L5 NAIP CEMIP GRK4 APPL1 NEUROD1 AFAP1 HABP2 RBM26 AKR1D1 TRIM2 MID2 ZNF223 GREM1 GLOD4 CASP6 UBE2G1 CBX5 SYNJ2BP
LRTM1 FBXL18 HNRNPH1 PHF8 BSDC1 ETV5 ZNF500 ZNF287 TRPA1 TMEM131 NCOR1 GABRA4 CYP2B6 RAB11A TRAPPC13 ANKH CRTC3 PRSS16 TAT CTC1 ADAT1 GOLPH3 PIEZO2 LRCH3 YTHDC2
ST8SIA5 TTBK2 APOL6 CILK1 RBFOX2 BCHE CTPS1 TTI1 FZD3 DACT1 RALYL NFATC2IP TERF2 SRD5A1 YARS2 SLC25A16 TRA2B PATZ1 OPRPN MAP3K7CL FGF12 NACA C2orf42 H2BC5 MGST2
PDZRN3 PTPN13 REV1 AGTR1 ANK2 C10orf88 PCMTD2 ENTPD4 LMOD1 COL1A1 KLHL3 EPHB3 NR4A2 SETD6 PPARGC1A CCNI SF3A1 NCALD SUSD4 ZNF573 PHKA2 GRIN2B APEX2 ZCCHC8 EIF4E
NPTX1 LARP4 RCAN2 SOS2 SCRN3 MORC2 UBR2 STK39

Decreased expression (344):
CRLF1, UBE2S, MOSPD3, UCP3, CORT, U2AF1, TUBA4B, FOXJ1, ISOC2, SPAG8, MORN1, PLPPR3, ADCY8, NFKBIL1, TCAP, CCDC85B, PEX16, LRRC42, RPS6KB2, SPEF1, SSNA1, AGAP2, ARPC1A, OBSCN, EPN1,
POLR2L, POFUT1, PPP1CA, PITPNM1, SLC18A3, TEKT2, POU2F2, PTGES2, ACTR5, OSGIN1, FAM171A1, TUT1, RNF126, LILRB3, FAM182A, LDHC, NSMF, IQCC, EMD, SIT1, KDM5B, KCNQ1DN, APC2, ZFPL1, PSTPIP1,
LSM4, KCNG2, CDC37, SIX5, HSPA14, AIRE, CYP2W1, A4GALT, CLDN9, RFX2, GPR37L1, IGF2-AS, HOXB3, LILRA4, TWF2, ZNF205, KRT3, PSMD13, RER1, CHRNG, MAP1LC3C, CAPN11, CYTH3, NDUFS3, DCUN1D2,
EEF1AKMT2, STX11, PLCH2, ITGA2B, IFI30, UBTD1, TCF15, ENTPD2, POLD2, POLDIP2, CTNNBIP1, CEBPE, RUVBL2, TLX2, AQP4, HOXC8, LSM7, YKT6, RHAG, GPX3, SEMA6C, HRH2, GP1BB, PNMA3, ZFTRAF1,
TSR3, MYL3, YIF1A, CENPO, HRAS, PRMT1, CASS4, ANKRD2, HNF4A, APOBEC3F, IL3RA, PCDHB12, GIT1, HMX1, GSTP1, DRC11, MAX, CAVIN2, CLDN3, RCC1, SLC39A4, CDH15, PALLD, GUCA1B, DEFA6,
PTPRM, UBE2V1, CES1P1, LIPE, TALDO1, LPCAT3, PYY, WFDC8, ITPA, PRKCG, DLST, TP53TG5, MALT1, ALDH3B1, ESD, MAG, PSMC3, POU3F4, GIPC1, ASIC4, GDF2, KIF1C, CHRNA10, DNAH6, CCDC28B,
ELAVL1, C11orf16, KCNQ3, TRPC2, GADD45GIP1, RPL8, MYBPC3, MRPL23, TONSL, MIIP, GLP1R, NDUFA7, PDAP1, KANK3, SAA3P, UBE2M, TMED9, ERCC2, GEMIN7, MRAS, IRF5, TPPP, TOP6BL, VRTN, GCHFR,
HNF1A, ELAVL3, AP1S1, NKX2-8, UNC93B1, ZMYND10, P2RX3, KCNQ4, HNRNPUL2, ADRA2C, FLT4, NTN3, MNMIP1, SLC52A1, TMEM59L, ST14, NCKAP1L, BARX2, DCAKD, FUT7, BBC3, PSMA7, PDCD1, MAPKAP1, GALE,
NOP14-AS1, ABITRAM, KCNIP2, ADISSP, CHAF1B, TULP1, ROBO3, MVD, CDKN2D, CBR1, FOLR1, TSC22D4, CFAP410, PTCRA, AMBRA1, TMEM160, GSTM2, RDH8, POLR2J, TFG, ROM1, DYRK1B, CDC123, B3GNT2, CNPY4,
SGCA, RAB20, RBM17, RGS9, GPR135, SSTR5, MRPS12, AKR1A1, CHIA, GRK1, CHRNA2, POM121, CEBPA, DAPK3, TMBIM1, PEAK1, RS1, NCAPH2, LRRFIP2, FGF17, ANKRD53, AK1, GFER, SNAPC2, PCYT2,
DAPK1, URI1, RAPGEF1, RAB32, RAC3, THEMIS2, GCNT1, MAP4K2, TUSC2, KCNS1, RRP9, NPR1, ELOB, PSD, SF3B5, DUX4L8, MATN4, EDF1, RPL36, CDK18, ARF5, NKX6-1, TSPAN1, PITX3, FGF6,
MYOD1, EVX1, BTN2A3P, CD79B, ITGB3, SLC37A1, S100A5, ZNRD2, CLPTM1, COX6A2, P3H3, MECR, OPRL1, SLC9D1, GAMT, TSNAXIP1, GIPR, IGSF1, ERF, KCNH4, FFAR3, STMN3, PSPN, MPIG6B, GNAI2,
SLC35C1, CD14, HBZ, OSTF1, DNAAF11, IKZF4, CHRNB2, TRIM25, NR6A1, FAU, NEDD8, TXNIP, CINP, RRAS, GJA8, CYP46A1, SCN2B, TNNC1, PRR7, ALKBH4, ARPC1B, BOK, GDF5, RABAC1, STK16,
MYL10, MEOX1, NDUFS7, ARL6IP4, PRUNE1, PPIL6, GUK1, GSTM1, BUD23, KCNA10, XRCC3, HS1BP3, PAX8, CSNK1A1, TXNL4A, YIPF2, CLCN1, USP39, DSPP

Gene set: BRD-K48113764
